Irinotecan (hydrochloride)_Hs 766T
Homo sapiens, Harmonizome dataset Tahoe Therapeutics Tahoe 100M Perturbation Atlas

Irinotecan (hydrochloride) perturbation in Hs 766T cell line (Tahoe Therapeutics)

Set type: drug perturbation
Association: gene-drug perturbation associations by differential expression of gene following drug perturbation
Measurement: gene expression by RNA-seq

Increased expression (100):
- PLEC (plectin)
- GPRC5A (G protein-coupled receptor class C group 5 member A)
- PGK1 (phosphoglycerate kinase 1)
- LOC112694756 (uncharaterized LOC112694756)
- BLCAP (BLCAP apoptosis inducing factor)
- HLA-B (major histocompatibility complex, class I, B)
- OGA (O-GlcNAcase)
- PODXL (podocalyxin like)
- AOPEP (aminopeptidase O (putative))
- PDE4D (phosphodiesterase 4D)
- TRIO (trio Rho guanine nucleotide exchange factor)
- NCOR2 (nuclear receptor corepressor 2)
- SLC2A1 (solute carrier family 2 member 1)
- NAV2 (neuron navigator 2)
- LAMA5 (laminin subunit alpha 5)
- TPT1 (tumor protein, translationally-controlled 1)
- KRT17 (keratin 17)
- FLNA (filamin A)
- SRRM2 (serine/arginine repetitive matrix 2)
- EIF1 (eukaryotic translation initiation factor 1)
- KLF5 (KLF transcription factor 5)
- SLCO4A1 (solute carrier organic anion transporter family member 4A1)
- TMSB10 (thymosin beta 10)
- GRB10 (growth factor receptor bound protein 10)
- ANKRD11 (ankyrin repeat domain 11)
- HSPG2 (heparan sulfate proteoglycan 2)
- H1-0 (H1.0 linker histone)
- HLA-A (major histocompatibility complex, class I, A)
- RPL35A (ribosomal protein L35a)
- KIAA1217 (KIAA1217)
- SMAD3 (SMAD family member 3)
- ABTB2 (ankyrin repeat and BTB domain containing 2)
- RICTOR (RPTOR independent companion of MTOR complex 2)
- RPL11 (ribosomal protein L11)
- SLC6A6 (solute carrier family 6 member 6)
- GNPDA1 (glucosamine-6-phosphate deaminase 1)
- ITGA5 (integrin subunit alpha 5)
- MEGF6 (multiple EGF like domains 6)
- SH3PXD2A (SH3 and PX domains 2A)
- DIDO1 (death inducer-obliterator 1)
- HLA-C (major histocompatibility complex, class I, C)
- BHLHE40 (basic helix-loop-helix family member e40)
- SQSTM1 (sequestosome 1)
- TINAGL1 (tubulointerstitial nephritis antigen like 1)
- KRT14 (keratin 14)
- MYH9 (myosin heavy chain 9)
- RPS6 (ribosomal protein S6)
- RPL23 (ribosomal protein L23)
- CEP250 (centrosomal protein 250)
- EPHA2 (EPH receptor A2)
- EIF2S2 (eukaryotic translation initiation factor 2 subunit beta)
- TMSB4X (thymosin beta 4 X-linked)
- FTH1 (ferritin heavy chain 1)
- GUK1 (guanylate kinase 1)
- LMNA (lamin A/C)
- RPL13A (ribosomal protein L13a)
- ESYT2 (extended synaptotagmin 2)
- RPS21 (ribosomal protein S21)
- TGM2 (transglutaminase 2)
- ZMIZ1 (zinc finger MIZ-type containing 1)
- B2M (beta-2-microglobulin)
- PRELID2 (PRELI domain containing 2)
- PRELID3B (PRELI domain containing 3B)
- RNF145 (ring finger protein 145)
- KRT8 (keratin 8)
- SEMA4B (semaphorin 4B)
- HSPA8 (heat shock protein family A (Hsp70) member 8)
- BZW1 (basic leucine zipper and W2 domains 1)
- ANKRD10 (ankyrin repeat domain 10)
- RPS8 (ribosomal protein S8)
- MEF2A (myocyte enhancer factor 2A)
- ARHGAP23 (Rho GTPase activating protein 23)
- PTTG1IP (PTTG1 interacting protein)
- ACTN4 (actinin alpha 4)
- RPLP2 (ribosomal protein lateral stalk subunit P2)
- RPS20 (ribosomal protein S20)
- ACTG1 (actin gamma 1)
- CDKN2A (cyclin dependent kinase inhibitor 2A)
- NFATC2 (nuclear factor of activated T cells 2)
- FHIP1A (FHF complex subunit HOOK interacting protein 1A)
- RPL37 (ribosomal protein L37)
- ADM (adrenomedullin)
- APOL2 (apolipoprotein L2)
- IFITM3 (interferon induced transmembrane protein 3)
- AKAP13 (A-kinase anchoring protein 13)
- PDK3 (pyruvate dehydrogenase kinase 3)
- RPS4X (ribosomal protein S4 X-linked)
- RERE (arginine-glutamic acid dipeptide repeats)
- RPL19 (ribosomal protein L19)
- IRS2 (insulin receptor substrate 2)
- CAMK1D (calcium/calmodulin dependent protein kinase ID)
- ITGB4 (integrin subunit beta 4)
- RPS19 (ribosomal protein S19)
- TMED9 (transmembrane p24 trafficking protein 9)
- RPL34 (ribosomal protein L34)
- NACA (nascent polypeptide associated complex subunit alpha)
- LGR4 (leucine rich repeat containing G protein-coupled receptor 4)
- HNRNPA2B1 (heterogeneous nuclear ribonucleoprotein A2/B1)
- WSB1 (WD repeat and SOCS box containing 1)
- SLC45A4 (solute carrier family 45 member 4)

Decreased expression (100):
CD55 DPYD IL1RAPL1 ITGA2 NDRG1 HSPA5 CUL4B HSP90B1 SULF1 TIMP3 RPS2 CANX POTEF ITGA6 ASPH DDX60L ALCAM ADAMTS6 MYOF SAMD9 PHLDB2 CLTC MBNL1 CDK6 NAMPT
FUT8 MACF1 DOCK5 OSMR KMT2E PLAT GOLGB1 LAMC1 PPFIBP1 CAV1 CLINT1 TXNRD1 ANKHD1 CALM2 RBM39 MSN SETX IFIT3 RASAL2 ARHGAP29 LAMC2 ATP2B4 IL6ST CAPRIN2 ITSN1
FN1 DKK1 COG6 HMGA2 NRIP1 TRAM1 CDH11 TSC22D1 HM13 PALM2AKAP2 MORF4L2 PTPN1 ITGB1 CLIC4 FNDC3A MECOM AP3B1 F3 DCBLD2 SIPA1L3 ERAP2 ITGBL1 MCL1 CTNND1 DIS3
DGKH INTS6 EHF ARL6IP1 PAPOLA WASF2 RTN4 ARCN1 EIF4G2 RPS6KC1 CAV2 ZEB1 ASAP2 RAI14 MINDY2 SLTM NIPBL UTRN DDAH1 LARS1 CDCP1 ADAMTS1 BMAL2 LDHA ARF4
